Organism: Rattus norvegicus
Source: Enrichr library DrugMatrix
Set type: genes differentially expressed in rat or human cells and tissues after a compound
Resource: https://ntp.niehs.nih.gov/drugmatrix/

Up-regulated or higher (289):
Cyp2a2, Ywhah, Pgrmc1, Ppp1cc, Bcas2, Proc, Sec11c, Tor1a, Pah, Ypel3, Selenop, Gdi2, Alb, Crym, Prkd3, Yipf1, Lypla1, Gjb1, Prdx4, Acadm, Fahd1, Tram1, Tpt1, Pnp, Ephx1,
Serpina3m, Rdh16, Dhrs3, Sod2, HSD3B, Nit2, Slc16a1, Hsd17b12, Bkgd, Slc22a1, Dpyd, Cltc, Erp29, Slc27a2, Rps10, Mgst1, Psmb3, Creld2, Crem, Tprg1l, Gamt, Cth, Ldhd, Slc10a1, Acsl3,
Mif, Comt, Ssr3, Htra1, Mrpl15, Prdx1, Tmem176a, Rpl10, Itih3, Shmt2, Cmpk1, Sec22b, Ccdc47, Sigmar1, Timm13, Srsf5, Pold4, Bcap31, Hoga1, Dio1, Shfl, Sult1e1, Gnmt, Echs1, Timm21,
Ces1c, Npm1, Sox15, Uqcrc2, Ttn, Tm4sf4, Abhd14b, Gstm1, Adss2, Gstt3, C17h6orf62-ps1, Cib2, Fgb, Sdf2l1, Copb2, Cd14, Dnase1l3, Nrep, Ndufs2, Trir, Acad8, Fmo1, Sec11a, Cfi, Ang,
Tmt1a, Vtn, Slc22a7, Atp5mc1, Bsg, Mpc1, Cmbl, Ctsc, Pmvk, Maob, Ldha, Csrp1, Tmed2, Slc37a4, Micos10, Mrpl41, Rpl39, Got2, Slc19a2, Dhtkd1, Fh, Pdia3, Cpq, Adra2b, Psma1,
Tuba1b, Acta2, Dstn, Fabp7, Rpl6, Stac3, Ahcy, Cpb2, Tfrc, Cbs, Gc, Bzw1, Azgp1, Lcat, Lrp1, Selenbp1, Apoa2, Ppm1a, Uox, Abcb6, Scp2, Fahd2a, Gclm, Isca2, Uso1,
Serpina3n, Tacr1, Cdh17, Ddx1, Pdia4, C13h1orf115, Hsd3b7, A2m, Dab2ip, Olr59, Baat, Dcxr, Mbl1, Slc25a3, Nipsnap1, Agxt2, Vrk3, Pfkfb1, Prph, LOC302085, Rdh10, Pemt, Cr1l, LOC685548, G6pc1,
Lamtor4, Psma2, Map2k5, Mpst, Tst, Vps29, Cldn3, Ssr2, Hao2, Stmp1, Apoa1, Abcb11, Tspan12, Kat2b, Serpind1, Cyp3a18, Rraga, Fkbp1a, Enpp2, Tat, Gchfr, Sparc, Insig2, Cycs, C1qa,
Mal2, Gprc5c, Samm50, Tmem50a, Slc2a2, Mst1, Txnip, Smim14, Golga7, Ugp2, Hp, Ndufb11, Lrpprc, Plg, Serf2, SULT1C1, Adhfe1, Hprt1, Tsku, Ugdh, Serp1, Tmbim6, Cyp4f6, P4hb, Spp2,
Cd302, Icam1, Cpt1a, Akr1d1, Akr1a1, Spcs3, Csad, Lrp11, Ugt2b15, Akr1c3, Abcc6, Glyatl2, Khk, C4bpa, Acaa2, Kynu, Dennd5a, Tsc22d1, Nr1h3, Cela1, Nnt, Timm23, Hikeshi, Nedd8, Lamtor1,
Otc, Bckdhb, Nipsnap3a, Auh, Arf5, Sdhb, Ldhal1, Msrb1, Mrpl17, Orm1, Oxa1l, Mcee, Rpl23, Rida, Tmem205, Hadh, Farsb, Mdh2, Aadac, Cyp3a23-3a1, Mrpl16, Tmem97, Upb1, Mtch2, Cyp2c11,
Pck1, Cops9, Ddc, Gsta2, Ppa1, Adi1, Sult1a1, Acp3, Cyb5a, Cyp2c22, Cdo1, Gclc, Pnrc1, Akr7a3

Down-regulated or lower (311):
Abhd2, Abi1, Acaa1b, Acadl, Acads, Acly, Acsl4, Acss2, Adh1c, Adipor2, Adora3, Adtrp, Akap17a, Akr1c14, Alcam, Aldh3a2, Ankrd13c, Apcs, Apoa5, Apoc1, Apoe, Arg1, Arhgef3, Arhgef7, Asic3,
Aspg, Atf3, Atg101, Atp2b1, Atp5f1c, Atp5mc3, Atp5mf, Atp5pb, Atp6v1c1, Avpr1a, Bag3, Banf1, Bola1, Btg2, C1qc, C2, C3, C4bpb, C5l1, C9, Ca3, Calm2, Camk1, Canx, Capn15,
Carhsp1, Cavin3, Ccdc80, Ccl6, Cd36, Cd74, Cdc50a, Cdc50b, Cdip1, CES5, Cfap20, Chst10, Cideb, Cnot8, Cops4, Copz1, Cp, Cpa1, Cpne3, Crat, Crb3, Ctsf, Ctsl, Cul3, Cxcl1,
Cxcl12, Cxxc5, Cyp2c6, Cyp2e1, Cyp51, Cyp7a1, Dapk1, Ddhd1, Ddx24, Ddx6, Dgat2, Dnpep, Dpp4, Dpys, Dyrk2, Ebp, Eci3, Eef1b2, Eef2, Egfr, Ehhadh, Eif3h, Esd, Etfb, F10,
F5, Faap24, Fabp1, Fads1, Fads2, Fasn, Fcgrt, Fetub, Fmo5, Fos, Fth1, Gadd45a, Galnt2, Gbe1, Gda, Gdf15, Gk, Glmp, Glod4, Glod5, Glul, Gne, Gnpnat1, Gsta3, Hal,
Hmg20b, Hmga2, Hmgcs1, Hmgn1, Hnrnpm, Hrg, Hsd17b2, Hsd17b6, Hspa5, Hspa8, Hspe1, Ibsp, Icam2, Id2, Ier2, Igfbp2, Il33, Inhbe, Inpp5b, Irf2bpl, Itih4, Jade1, Jun, Kctd6, Klf6,
Klf9, Kmo, Lamp2, Laptm4b, Lhpp, Lifr, Lipc, Lman1, Lmbrd1, LOC120101643, Lrp6, Ltap1, Luc7l2, Macrod1, Man1a1, Med1, Mfsd2a, Mgat3, Mlycd, Mmp2, Mpnd, Mrps12, Mrps35, Mrps5, Msl2,
Msmo1, Mtarc2, Mtdh, Mvd, Mxd4, Napa, Ndufa3, Ndufb7, Nfib, Nlgn2, Nme1, Nme3, Nop9, Notch2, Npc2, Nptxr, Nsdhl, Ntmt1, Nudt4, Nupr1, Onecut1, Osbpl9, Osgin1, Pabir1, Pacc1,
Pdcd6ip, Pecr, Pgap2, Pgap6, Pgcka1, Pgrmc2, Phb2, Pigr, Pitpnb, Pklr, Plaat3, Plin3, Plpp3, Polg2, Pon1, Popdc2, Ppp3ca, Prlr, Prodh2, Psma4, Psma5, Psmb10, Psmb4, Psme1, Psmg1,
Pts, Pxmp2, Pyroxd2, Rbbp7, Rbis, Rbp1, Reep6, Retsat, RGD1309362, RGD1561181, RGD1564906, RGD1565157, Rnase4, Rnaset2, Rnf130, Rpl10a, Rpl12, Rpl29, Rpl32, Rps15, Rps17, Rps19, Rps3a, Rps6, Rps8,
Rras2, Rrbp1, S100a16, Sat2, Sc5d, Secisbp2l, Sephs2, Serpina10, Serpina3c, Serping1, Sert1, Slc25a20, Slc25a25, Slc25a30, Slco2b1, Smad5, Smpd1, Snrnp25, Snw1, Sod1, Son, Srd5a1, Srrm2, Srsf11, Stard10,
Stat3, Stt3b, Sub1, Sult2a1, Dst, Sypl1, Tars1, Tcp1, Thnsl2, Timm10, Tln2, Tmed7, Tmem11, Tmem135, Txn1, Tyrobp, Ube2g2, Ubl3, UGT1A6, Uqcrh, Urah, Urod, Use1, Vdac3, Vegfa,
Vkorc1, Vps51, Wbp1l, Wbp2, Xylb, Yars1, Ybx1, Zbtb7a, Zfand6, Zfhx4, Zfp36l1

Gene list: Ciprofloxacin-450 mg/kg in Corn Oil-Rat-Liver-3d
